Gene set: CPC018 MCF7 24H-forskolin-10.0
Species: Homo sapiens
Database: Enrichr library LINCS L1000 Chem Pert
Set type: genes differentially expressed after treatment with a drug or compound
Resource: https://clue.io/

Up-regulated or higher (73):
NAXD IL22RA1 CLCN7 CLU HUS1 LHCGR CELSR1 TMEM106C AMACR CFH CCDC144A WASHC3 RASA1 ABHD6 TCF12 NOTCH2 KRT31 IL16 BHLHE40 HTR3A ALDH7A1 ZWINT CCL17 ABI2 EIF5A
FUBP1 CPSF4 DBP MARS1 WNT6 PLEKHH3 NPAS2 ARHGAP32 CYP39A1 ADCYAP1 ATP2B1 COPS8 CDC14A AKAP8L ZRSR2 HUNK DBI ABI3BP COCH AQP5 COL11A1 IGHM KIAA0894 ANAPC5 CLEC7A
FGF18 ITCH TAF6 UBR7 ETF1 ZNF93 AMZ2 NPHP4 CARD10 DOCK6 AAK1 DPM2 DHTKD1 DSG2 CCND2 INHBE CDKN2D NFIB DKFZP434A062 ARHGAP33 HBB RTN3 CARMIL1

Down-regulated or lower (28):
ACOX1, ARID3B, ASAH1, ASB6, ASF1B, ATXN2L, BASP1, BCR, CALU, CASP1, CASP10, CAT, COX7C, DNAH6, DNAJC4, ERBB3, FDFT1, FEZ2, GNG11, GP9, HEMK1, NOX4, NPAS2, OR10J1, PRKCI,
RAC2, SHB, ZNF83
